Set: CPC019 VCAP 24H-BRD-K28377013-10.0
Species: Homo sapiens
Database: Enrichr library LINCS L1000 Chem Pert
Set type: genes differentially expressed after treatment with a drug or compound
Resource: https://clue.io/

Up-regulated or higher (35):
ALMS1 ARL2BP ATP2B3 CALU CASP1 CBFA2T2 CSF2RA DSG2 GAPDH GHR H2BC8 HBB HNRNPA3 ID4 IL22RA1 INTS9 ITGA8 JMJD7 JUN KIR3DL1 KRT31 LAMP2 LHX1 NAXD NOTCH1
NPR2 PDE4DIP PID1 PLEKHH3 PPFIBP2 PPIA PRKD3 SLC25A13 TCF12 UBE2J1

Down-regulated or lower (11):
AKIRIN2-AS1 AKR1A1 AKT3 ARL3 BABAM2 BAIAP3 CCDC81 CLCNKB DENR EVA1B ZNF862
